Organism: Mus musculus
Source: Enrichr library Drug Perturbations from GEO 2014 (part 1 of 2)
Set type: genes differentially expressed after treatment with a drug or compound
Resource: http://www.ncbi.nlm.nih.gov/geo/

Up-regulated or higher (4222):
Prmt7, Dok5, Cntln, Med27, Ncam1, Tnrc6c, Pam, Zfx, Pde6g, Armcx4, Sprr3, Rps6kb1, Sfmbt2, Csk, Lima1, Ptdss1, Ndufa1, Stx6, Litaf, Sh3gl1, Efnb2, Fam193b, Smoc1, Myof, Impa1,
Ppcdc, Vps37c, Pdpk1, Cbx5, Commd1, Dcbld2, Ncoa2, Actg1, Ube2w, Metap1d, Phxr4, Cox18, Ppp2r2a, GM19496, Rex1bd, Cap1, Hdac7, Golm1, Ap2m1, Chchd6, Aldh1b1, 4921524J17Rik, Polr3e, Ppp1r14c, Dnajc10,
Ifngr1, Htr1b, Amot, Dync1li1, Apc, Metap2, Tuba3a, Plp2, Kctd12, St13, Frmd4b, Syt17, Cox6c, Poli, Znrf1, Traf3ip2, Qdpr, Gprc5b, Socs7, Mmd, Ccdc80, Qars1, Flna, Snap23, Sox2,
Tmem242, Dusp22, Actr2, C1ql3, Clpp, Myl1, Fhdc1, 4833422M21Rik, Akt1, Nfs1, Pten, Tep1, Six5, 6430548M08Rik, Csf3r, Atp1b2, H1f2, Man1a, Mbtps1, Rp9, Dnajb12, Iqsec1, Iqgap1, Sar1a, Srgap3, Ntrk2,
Aldh16a1, Rhob, Msi1, Emp2, Atp6ap1, Zbtb46, Usp10, Ankmy2, Prdx6, Pard3, Ube2e2, Fam114a1, Utp6, Snord22, Or4e1, Kap, Zfp280c, Tmem87a, Nek6, Sema4d, Tmed5, Prkci, Nrep, Galnt16, Rrbp1,
Zxdc, Surf4, Traf6, Otud7b, Prpf39, Fmod, Hspg2, Nisch, Gtf2a1, Cdk14, BC029722, Cd247, Idh2, Lama2, Marveld1, Uchl1, Tgif2, Foxn4, Idh1, Ola1, Ucn3, Kif5b, Arhgap12, Septin2, Kcnip3,
Cdr2, Ube2g1, Rrp9, Aldh1a3, Myo1d, Pycr1, Ttc3, Usp43, Rtf2, Gba1, Reck, Tgfb2, Ppp2r5b, Fam32a, Gm20014, Tmem132a, LOC100861853, Ints6, Ide, Cap2, Ears2, Adra1b, Hps4, Mup5, Rab18,
Pde6d, Acaca, Slc41a3, Ap3s1, Krcc1, Mycbp, Dock1, C1s1, Dym, Atosb, Rheb, Eny2, Cep57l1, Nckap1, Sort1, Sucla2, B3gnt5, Ccdc186, Mrpl17, Pag1, Pappa, Pcdhac2, Arl1, Kdelr1, Rabggtb, Polr3c,
Il1a, Tet1, Ugcg, Mia3, Asap1, Adk, Dynll1, BC031181, Sec24b, Bptf, Kat6b, Wbp1l, Mme, Lman1, Tgfb1i1, Pnpla8, Tasp1, Heyl, Rps6kc1, Rab38, Shoc2, Rpl17-ps9, Ppp1r18, Cspg5, Dnaaf5,
Tsc22d3, Dynlt3, Phf10, Cebpg, Hdac11, Nsf, Epb41l3, Cavin1, Ebf2, Parp6, Prl, Hbs1l, Vdac2, Uros, Gpr108, Tbl1xr1, Tm6sf1, Fggy, Lmo4, Cask, Map3k4, Pcdhb22, Rab4a, Agfg1, Yae1d1,
Ctsb, Aimp1, Mapkapk2, Tspan31, Fryl, Tpr, Dock8, Zdhhc14, Mtmr6, Adgra3, Cd59a, Upf2, Srfbp1, Smarcc1, Adgra2, Sap18, Tsc22d1, Bcl7b, Amfr, Cars1, Sox21, Traf5, B4galt3, Jag1, Kalrn,
Birc6, Hipk2, Hltf, Npr3, Nsdhl, Eif4e2, Gadd45a, Dnm2, Slit3, Folr1, Braf, Cd72, Asnsd1, Rnf26, Gm10199, Huwe1, Cemip, Macrod1, Hnrnpl, Ostc, Avp, Prrc2a, Crk, Man1a2, Rala,
Npy1r, Cab39, Tenm3, Btf3l4, Phb1, Zfp991, Atp1b1, Yy1, Napg, Tmem168, Zswim9, Acbd6, Arhgef28, Lrrk2, Slc25a4, Bambi, Psmg2, Rab3a, Fbxo8, Palmd, Ephx2, Glo1, Virma, Dok4, Rras2,
Tmem80, Cubn, Pmp22, Romo1, Rpl36al, Washc3, Arpc4, Ash1l, Nipa2, Capzb, Synj2, Slain2, Pank1, Dvl1, Ptpn6, C9orf72, Thoc1, Lars1, Ptprf, Ufm1, Gpx7, Usp25, Pax6, Sertad3, Enoph1, Mgat1,
Nudc, Acta2, Ube2h, Cops7a, Gata4, Pigs, Iftap, Il33, Mettl21a, Nudt4, Crct1, Ikbkb, Slf2, Stxbp4, Arl2, Dnmt3a, Fv1, Znrf2, AI118078, Ap3b1, Casp12, Pex14, Phgdh, Sub1, Bcat1,
Parn, Tcf7l1, Cdk6, Dph5, Usp5, Rp2, Hs6st1, Stat1, Pdrg1, Gpcpd1, Aco1, Acaa1a, Dtnb, Slc25a44, Mmp9, Ube2e3, Creld2, Plekhg2, Adamts4, Rfxank, Mmachc, Cope, Tbl1x, Lrrc14, Acsl1,
Dock9, Jph3, Acp2, Ephb2, Gpr137b, Ube2d1, Kctd1, Nrtn, Bpnt2, Dnajb6, Cd248, Fzd7, Ncoa4, Plaat3, Copz1, Cd52, Irgm1, St6galnac6, Cldn9, Scd2, Pitpnm1, Osbpl1a, Ppp1cb, Twf1, St3gal3,
Dhrs13os, Kctd5, Hoxb3, Eif2s2, Hmbs, MGC7817, Acat1, Aebp1, Tmem135, Rbms2, Emc8, Igfbp7, Scarb2, Dcps, Kpna4, Nup93, Il2rg, Gli2, U2af1l4, Map4k4, Rab33b, Tpd52l1, Emc2, Rb1cc1, Uqcrfs1,
Gspt1, Mvk, St3gal5, Clec4f, Gria3, Coa3, Sh3bgrl, Alg12, Ppt2, Il6st, Tmem40, Vac14, Elovl6, Ppp3r1, Txndc12, Copb1, Ubqln2, Pus10, LOC100505062, Eif4g1, Adamts7, Nat1, Ddhd1, Ryk, Mtmr14,
Phkb, Ghr, Gaa, Rab22a, Pde7a, Pcp4l1, BC018242, Sh3pxd2a, Gmppb, 5830411J07Rik, Fnbp4, Tbl2, Banf1, Clptm1l, Ppargc1b, Dffa, Atf7, Nbl1, Epb41l1, Ptprs, Exosc5, Rgs4, Copg1, Zdhhc6, Nxnl1, Tmsb4x,
Marchf9, Arid2, Kcnk1, Mef2c, Igf2, Zbed6, Rspry1, Fjx1, Mfsd1, Prrg2, Mast2, Uqcr11, Srp54c, Ldlr, Ctsc, Zfp68, Dcaf1, Ecd, Gng11, Chmp4b, Ift20, Psmd1, Bcl2, Scamp5, Usp7,
Smim8, Lman2, Nkain1, Sec24d, Per2, Elp3, Cox15, Tspyl4, Gm5578, H1f10, Mcpt2, Hivep1, Slc35h1, Lmcd1, Zswim7, Mc3r, Uvrag, Eif4a1, Kcnmb1, Cth, Foxk2, Slc9a1, Tcfl5, Clec16a, Rpl37,
Gsn, Rnaset2a, Recql, Ptprm, Cnot6l, Farsa, Clasp2, Raly, Gpm6b, Erlec1, Zfp30, Tpm1, Acyp1, Ranbp17, Gdpd3, Fbxo2, Pls3, Hspb1, Spsb4, Invs, Srpk2, Eno1b, Arhgef40, Fus, Zswim6,
Fam241b, Sfrp1, Slc22a17, Ppig, Dnajb4, Cfl2, Tspan14, Cacna1c, Kmt5b, Lrrc59, Stau2, Ndel1, Rab9, Nus1, Psg23, Sppl2a, Slc25a53, Vps45, Vmp1, Mxi1, Mmgt2, Man2c1, Plxna3, Hps1, Glb1l,
Porcn, Bltp3b, Grsf1, Ppdpf, Fam174a, Abcf1, Pum3, Spon1, Csn1s1, Rpl3, Chrnb3, Mbd2, Col4a1, Ncald, Spns1, Wwc1, Crybg3, Cox6b1, Gm10129, Ddx39a, Ugp2, Lrp2, Sidt2, Cxcl11, Hbegf,
Tomm40, Fndc1, Tmem50b, Hacd1, Nmt1, Coro6, Evl, Xkr6, Atp8a1, Prkag2, Nfix, Jph1, Tfg, Mapk9, Mmab, Atr, Pcsk1n, Cdk8, Zhx1, Pdcd5, Ccnt2, Igflr1, Bc1, Nfib, Rnf157, Pde10a,
Rnf5, Lclat1, Ap1b1, Sec61g, Prrc1, Ipo8, Pfkp, Atp6v1c1, Slc38a4, Map6, Ric8a, Ms4a3, Strbp, Impact, Csf3, Hnrnpa2b1, Il2rb, Rab11fip5, Edem3, Atp5pd, Ebf3, Klhdc3, Thoc2, Ascc1, Nid2,
Nktr, Chchd1, G6pc3, Zyg11b, Fbxo3, Tns1, Tm9sf2, St8sia2, Gnpnat1, Fbxo11, Rad18, Stambp, Ube3c, Tox, Tmed9, Atxn7l3b, Sarnp, Cdh13, Mapk8ip2, Loxl2, Ext1, Ralgapa1, Col18a1, Man2b2, Tram1,
Ncbp2, AI464131, Tsen15, Sirt2, Rexo2, Setdb1, Abcb7, Prepl, Fbxw5, Eif5a, Ptpn9, Psmb2, Gjb2, Kyat3, Fundc1, Lyn, Apbb1, Cxcl12, AA407107, Tufm, Edf1, Lrp1, Tia1, Mrps28, Zic4,
Srp19, Rian, Lamtor3, Rnf130, Hrc, Coro1a, 4933415E08Rik, Eln, Atp9b, Mapre1, Lpin2, Adamts10, Sigmar1, Erp44, Ckb, Atp5pb, Slc35f6, Map4, Idh3a, Glis2, Hnrnpc, Zfhx3, Ppp2r1a, Atp8b2, Wdr1,
Clns1a, Zfp771, Mkks, Ank1, Fndc7, Vill, Adipor2, Erg28, Sms, Nptx2, Rock1, Ogt, Polr3k, Syne1, Pals1, Acaa2, Gm4076, Cx3cr1, Mllt3, Abcc5, Tnfsf13b, Smc6, Tpk1, Igf2bp2, Pcdhga12,
Wdr43, Mfn1, Ywhaq, Sdf2l1, Ceacam11, Atad1, LOC672450, Dynlt1a, Tcl1b1, Ngrn, Cep350, Armc6, Lpgat1, Masp2, Pum1, Myl9, Kmt2a, Hoxc6, Fzd6, Cd74, C77545, Ccdc127, Selenom, Stx17, Rhox4b,
Lce1f, Prm3, Ttc27, Ccdc102a, D030029J20Rik, Coro2b, Nrcam, Mapk14, Homer2, Cpd, Akap17b, Cyfip2, Slc38a10, Pdcd6ip, Exoc6, Myo1e, Myo1c, Nedd4l, 4833439L19Rik, Polr3f, Necap2, Exoc4, Hoxb2, Entpd5, Dad1, Pear1, Fpr2,
Mtpn, Psmb10, Klra9, Pfdn1, Ap3d1, Gpat4, Otos, Spast, Rhoa, Cd109, Rpl17, Hs6st2, Snx30, Lfng, Fchsd1, Smim7, Acsf3, Ddx46, Lamc2, Chpf2, 5830469G19Rik, Abhd12, Kmt5a, Flot1, Pebp1,
Arf4, Clstn2, Ciapin1, Mef2a, Kctd2, Ptprz1, Mmp17, Galnt11, Pcca, Cyp19a1, Fut8, Abca3, Rps15, Tdrp, Pcbp3, Ufsp2, Pak1, Herc1, Endou, Them4, Grb10, Trpv2, Hesx1, Mbnl1, Cdc42ep3,
Ficd, Prkg1, Clasp1, E430014L09Rik, Parp1, Mycbp2, Nedd8, Kpna1, Ngly1, Ttyh1, Lmf1, Vsx1, Sergef, Dclk1, Suclg1, Mmp14, Rbmx, Vps35l, Rbpms2, Ncor1, Ckm, Rbm14, Crmp1, Tssk1, Meltf,
Lamtor4, Ank, Pan2, Gatd3a, Larp1b, Dicer1, Oma1, Dync1i2, Manba, Pitpnc1, Bicc1, Crim1, Rnf121, Prkdc, Ndufc1, Aard, 9530001D17Rik, Hk2, Psph, Nr1d2, Zfp202, Ndn, Vti1b, Ntpcr, Itpr1,
Upk2, Fzd8, Iars1, Stt3a, Kdm5d, Ankrd27, Camkv, Erap1, Slc29a3, Rnf208, Pbxip1, Rhoc, Zfp280d, Zfp207, Aldoc, Krtcap2, Pigx, Mat2b, Srp9, Abcg2, Rarb, Vapa, Rab27b, Zcchc7, Rmnd5a,
Mau2, Slc7a5, Sec22a, Cbfa2t3, Glg1, Col3a1, Sec23b, Tubb4a, Dusp3, Pbrm1, Hnf4a, Ttc28, Trnt1, Rabac1, Ccm2, Dysf, Zc3h15, Pfn1, Spats2l, Loxl3, Mphosph6, Slamf9, Numb, Npnt, Mpv17,
Ksr1, Crb3, Gask1b, Sgpp1, Apex1, Hap1, Ctnnbip1, Rev3l, Mrpl54, Dnajc5b, Nrf1, Nfe2l1, Fbxo32, Tfpi, Ccn1, Rpl36, Snhg5, Mprip, Bbln, Adam23, Flnc, Atad2b, Rd3, Vim, Sel1l, Ctsa, Rapgef1,
Aco2, Lox, Sumf1, Mov10, Npepps, Ilk, Ptprj, Rnf7, Calm3, Eif3a, Cdc37, Tcta, Mbd3l2, Chst12, Ap5m1, Rcbtb1, Vps41, Ctnna1, AI314180, D4Ucla1, Ppme1, Tdg, Nek7, Sh3bp5l, Masp1,
Slc24a3, Nid1, Snx19, Akap8, Sys1, Poldip3, Pdgfrb, Cops3, Gpc3, Ubac2, Chchd7, Elovl4, Tuft1, Pkdcc, Golt1b, Wasl, Hoxa5, Pla2g15, Pbx3, Arl14ep, Cop1, Mmp2, Wwox, Cpeb1, Mrpl44,
Qtgal, Luzp1, AW112010, Eef1d, Bet1, Tmem134, Uggt2, Churc1, Atf6, Ins1, Elk1, Arsi, Slc25a5, Pcyt1a, Vmn1r44, Far1, Obsl1, Bmpr1b, Vasp, Ifna2, Clcn3, Tceal8, Pla2g7, Gng10, Ube4b,
Ntn1, Ska2, Cmip, Lims1, Dapk1, Csrp2, Speg, Podxl, Rab2b, Fam117b, Fyttd1, Adat2, Gpc6, Epc1, 1810055G02Rik, Irag1, Rngtt, Gstz1, Ivns1abp, Galr3, Etfb, Iqgap2, Rad51b, Ap1ar, Fuca1,
Rnd3, Sox10, Hmgn1, Gns, AI503316, Grem2, Srpx, Ece2, Morf4l1, Tfeb, Igf1r, Borcs7, Cep20, Pth1r, Aplp2, Cep41, Myl4, Tagln2, Tmed10, Ccnl2, Slc52a2, Mapk8, Arfgef1, Gng2, Atp1a1,
Hvcn1, Col5a1, Ptpn21, Purg, Jak2, Xk, Cyfip1, Zfp638, Mrpl15, Mthfd2, Ctnnb1, Tm7sf2, Ssty2, Cav1, Ctnnd1, Bzw2, Zmynd11, Klc1, Azin1, Lrrc56, Cpeb3, Mgll, Lamp2, Pdgfb, Ccdc91,
Emb, Brat1, Polb, Dda1, Smarce1, Clasrp, Pet100, Gosr2, Rnf207, Rbfox2, Cldn3, Myl6, Mrpl23, Amelx, Tec, Nono, Plekha1, Adi1, Ing4, Bcan, Scfd1, Otud7a, Plaur, Rps17, Sgms1,
Eif4e, Glrb, Prf1, Col14a1, Dera, Med29, Zfp286, Yaf2, Tnmd, Ckap4, Snora81, Ogfod3, Clcn6, Sptlc2, Serp1, Plod2, Dmxl1, Gfpt1, Gm6788, Galns, Gphn, Clint1, Cpne3, Tollip, Jph2,
Six2, Stk16, Tmem245, Aif1l, Ipo5, R74862, Tmem131, Nicn1, Usp34, Eloc, Sbno1, Vapb, Diaph2, Ccnd3, Actn4, Ap4s1, Nf1, Cttnbp2nl, Kdm3b, Ppm1b, Faf1, Rps13-ps5, Ypel1, Tesk1, Edem1,
Actb, Dtx3, Xpo5, Slc1a6, Hoxa1, Lpcat1, Txndc5, Sgpl1, Actr3, Aldh1l1, Sinhcaf, Brk1, 2510039O18Rik, Usp53, Inpp5j, Arhgef12, Larp1, Arhgap35, Niban2, Dennd5a, Slc6a8, Higd1a, Hbp1, Ccni, Zfp362,
Atg10, Chmp1a, Pnpla6, Sprr2k, Hras, Scamp4, Lrpap1, Fkbp7, Ints15, Itga6, Hebp1, Prkar1b, Gjb3, Myh11, Fam174b, Col5a3, Ankrd44, Ccdc28a, Rpgr, Fam117a, Urm1, Slc7a3, Tpcn1, Plbd2, Tmem109,
Slco1a4, AA407331, Limd2, Trim8, Gm5475, Ak3, Rfng, Fam20c, Stmn4, Kremen1, Raf1, Micu1, Dapk3, Rps12, Spryd3, Bcap29, Psd, Cul3, Smap2, Abr, Tspan8, Grk6, Col2a1, Aak1, Cox6a1,
Slc25a29, Ndufs8, Rida, Mpl, Dtd1, Asrgl1, Chid1, Stmn2, N4bp1, Gh, Vdac1, Pilra, Ctdp1, Sema3a, Fbln1, Sema7a, Pcnx1, Efl1, Telo2, Sptan1, Mrps9, Pcnx3, Hmox2, Tspan2, Wls,
Slc41a2, Sec63, Six1, Derl1, F2r, Gm10221, Mycl, Ddit3, Sla, Sepsecs, Htra3, Ptprc, Aktip, Plxnd1, Erbin, Dipk2a, Sf3b1, Wbp4, Aldh6a1, Acta1, Antxr1, Fbxo36, Ddx10, Kdelr3, Mark1, Septin7,
Stk38, Ap2a2, Ankfy1, Fkbp15, Fip1l1, Cog6, Ndufb5, Tyw5, Matn2, Gm10128, Hmgn3, Tlk2, Naa15, Snurf, Tm2d2, Yap1, Trappc12, Prkce, Sgca, Mfhas1, Sacm1l, BC017647, Rsu1, Slc12a2, Elmo1,
Abce1, Top2b, Sgce, Ypel5, Fbxw8, Polg, Chrac1, Sec24c, Ap3m2, Bltp1, Lnx2, Fam91a1, Rnf123, Efcab14, Ptk7, Gorasp1, Mef2d, Gid4, Trp53i13, Dab2, H19, Smap1, Rpl11, Rnf20, Gpm6a,
Slc27a4, Usp8, Inhbb, Etfa, Msra, Srsf2, Prss23, Fads3, Arpc2, Pcdh20, Dcp1a, Gm1976, Tmem147, Ift140, Lipt2, Akap8l, Arhgef10, Ubap2l, Sphk2, Dlx5, Crabp1, Celsr3, Dag1, Kif3c, Fem1b,
Ssr1, Pnck, Hectd3, Mdp1, Soat1, Pou3f4, Faim, Polr2e, Rcn3, Chac1, Alg9, Med16, Slc39a11, Sgcb, Il4, Bcl11a, Ppp1r1a, Spry1, Tiam1, Grk5, Ylpm1, Gcnt1, Klc2, Supt20, Eya1,
Dbndd2, Osbpl10, Ripor2, Rusc2, Igsf9, Trappc2l, Trappc13, Aida, Naaa, Cdk5, Hoxc8, Sfswap, Napa, Pdlim5, Mrtfa, Snrpd3, Copa, Irf3, Hoxb5, Prpf6, Leng8, Krt5, Slc35b1, Naca, Dhx8,
Tcf4, Zcchc14, Eipr1, Cblc, Ormdl2, Ufd1, Ssu72, Lrpprc, Ahcyl2, Lgalsl, Trak1, Sparc, Ak5, Dctn2, Tspan13, Dpp8, Hs2st1, Sema3c, Csdc2, Pip5k1c, Acadsb, Hlcs, Pdlim4, Rps6ka3, Ndfip1,
Fbxo31, Kat2b, Efr3a, Ltbp3, Ift57, Stag2, Loxl1, Atp5mc2, Drd4, Pygb, Prdx5, Nedd9, Ccdc88a, Kcmf1, Gys1, Xpo4, Fam13c, Hip1, Phpt1, Col5a2, Chrnb1, Ptpra, Agpat3, Ift74, Csnk1e,
Tgfb1, Myh9, Senp6, Rap1a, Dmd, Chst5, Ncf4, Rcbtb2, Ube2d2a, Slc4a4, Akt3, Dnase1l2, Mroh1, Las1l, Inpp5b, Ap2a1, Sync, Ap2b1, Eif2ak3, Rit1, Zbtb18, Jagn1, C80171, BC046331, Commd7,
Sytl2, Gusb, Rbx1, Tead1, Ptprg, Nudt3, Atxn10, Inhba, Cnot7, Cant1, Gpr137b-ps, Oaz2, Tsnaxip1, Arrb1, Epha3, Atg13, 4930528J11Rik, 2210419D22Rik, Rasl11b, Cmah, Gm7334, Cnpy2, Arln, Plgrkt, Gbp2b,
Trap1, Plod1, Srpra, Samd4b, Epas1, Sec16b, Dcun1d1, GM3601, Ccnh, Snhg14, Htt, Adgre1, H3c1, H2bc22, Ccl25, Hoxc4, Trappc3, Rab10, Lamb2, Cga, Mrpl3, Adam9, Tmem47, Atp5me, Map3k20,
Arhgap31, Fhip2a, Gp2, Srek1, Klc4, Klhdc8a, Tars1, Fads2, Pgp, Tfr2, Lims2, Desi1, Golga3, Timm10b, Runx1, Mocs2, Dennd2b, Selenos, Rabl3, Mbp, Prg2, Cbx4, Cdc42, Slc1a1, Agrn, Ehbp1,
Anxa3, Zdhhc5, Il4ra, Tesk2, Txnip, Mad1l1, Ncor2, Noc4l, Dyrk1a, Gzmd, Strn3, Syvn1, Trmt1l, Itgb1bp1, Ralb, Rnf146, Magohb, Extl3, Nck2, Rapsn, BC017158, Dusp12, Pcp4, Creld1, Slc25a10,
Retn, Il1rap, Map3k5, Lef1, Ttc17, Slc20a1, Ehd1, Pofut1, Tmcc3, Gfap, Mthfr, Egfr, Fbxl20, Pigyl, Aig1, Shc3, Zmat3, Ngf, Mxd4, Ubr4, Oaz1-ps, Elf1, GM19831, Lipt1, Lad1,
Rmdn3, Egln3, Cwc27, Dip2b, AW549877, Hsd17b8, Dlgap4, Lmod1, C80913, Phka1, Bcl2l2, Papss2, Srpx2, Tbpl1, Parp8, Ifngr2, Cln5, Rtn4, Amz2, Ca14, Pbx2, Lasp1, Clec10a, Atp7a, Rap1b,
Tecr, Pou2f1, Kifap3, Bmp4, Glrx2, Fhl2, Pakap, Lap3, Tcn2, Rpl10a, Nfatc3, Fkbp11, Armcx2, Mtres1, Mtif2, Slc35a2, Pus7, Mphosph9, C1qtnf3, Septin5, Pola1, Asb3, Bmpr1a, Vps9d1, Plcb4,
Large1, Serpinf1, Calu, Mpdz, Arhgap39, Eprs1, Arhgdig, Pds5a, Stk40, Ptprn, Aifm1, Carm1, Dbp, Elovl5, Snta1, Tmc4, Dstyk, Snx18, Itgbl1, Pprc1, Tcea1, Ankrd46, Lrig1, Sbf2, Cd207,
Cdc50b, Srebf2, Msi2, Dcakd, Pdgfc, Fubp1, Thrap3, Ankrd49, Plscr3, Nol6, Plekhb1, Myadm, Serpina10, Phlpp1, Edil3, Lactb2, Elavl1, Fabp5, Dbt, Trip10, Blzf1, Adam19, Sipa1l2, Pepd, Ifnar2,
Ddx17, Fa2h, Borcs5, Bfar, Fdft1, Hey1, Trps1, Vegfc, Golim4, GM20184, Ttc8, Spcs2, Rnf19b, Tubb2a-ps2, Gabrb3, Optc, Rnf41, B3gat1, Exosc1, Slc25a13, Ccn4, Pdk2, Nxn, Tbc1d19, Chka,
Txnrd2, Plcb3, Gm9959, Fam114a2, Vcl, Neu1, Ap2s1, B3gnt9, Tle3, Cptp, Myo9a, Sdc2, Stat5b, Jam2, Ift81, Smad4, Nectin2, 1700038P13Rik, Gm9735, Klf9, Ahdc1, Fcgr2b, Atp10a, Prkca, Sc5d,
Taar1, Clec5a, E430014B02Rik, Psmd11, A730034C02, Clcn7, Wdr81, Mtmr9, Cnnm3, Utp11, Cables1, Ergic3, Rps19-ps3, Armcx3, Pecr, Crtap, Ltbp1, Ap3s2, D830013E24Rik, Rbp1, Zfp292, Col1a1, Sema3e, Plxnc1, Vcam1,
Zfp148, Vwa8, Ppp2r5c, Dact1, Insig2, D530037H12Rik, Kras, Jag2, Uty, Immp1l, Nf2, Hoxb4, Mecr, Osbp, Macrod2, Stard4, Kctd9, Arid1a, Ldlrad4, Celf2, Itgax, Ier3ip1, Capza1, Mvd, Camk2g,
Pex11b, Ctsw, Cdh11, Itga5, Actl6b, Hpf1, Ube2n, Capns1, Kctd20, Hypk, Ski, Edn1, Nagk, Gabarapl1, Otub2, Cdipt, Gramd2b, Fdps, Ces1g, Sema4g, Zbtb20, Alcam, Magt1, Srrm2, Tor1aip2,
Rpl22l1, Phka2, Ncoa1, Pip4k2a, Fbxw11, Lyplal1, Ecsit, Snrnp27, Adipor1, Stk3, Plxna1, Sfxn4, Aff1, Ubxn10, Tnfrsf19, Nfat5, Syngr2, Fkbp1b, Rrp8, Ncln, Ly75, Pdgfd, Ctbp2, Os9, Lamb1,
Lonp2, Inpp4a, Dner, Igfbp2, Ctrb1, CYHR1, Vamp3, Dars1, Gpam, Ywhag, Usp16, Hmg20a, Itga7, Pitpna, B230354O11Rik, Ankrd33, Rnf145, Flad1, Farp1, Pcdh18, Dynlt1b, Rsrc2, 2310061I04Rik, Uck2, Samd4,
Fkbp1a, Tmem167, Trp53bp1, Exd2, Fbn1, Lsp1, LOC619378, Thbs3, Eif3c, Igdcc4, Rhou, Rhot1, Rab2a, Nfx1, Rmc1, Trpc1, Mt3, Ppib, Fam20b, Vav3, Myo6, Tma7, Fastkd2, Casp8, Rcn1,
Ccdc6, Ndufb8, Kif16b, Ctnnbl1, Mylk, Rab12, Gckr, Map4k5, Mest, Elac1, Rflnb, Lamc3, Lrba, Nsmce2, Rbms1, Ifi44, Dph6, Cd6, Cetn3, P2ry6, Pin1, Cysltr1, Smdt1, H2bc18, Ints6l, Sspn,
Fzd2, Pacsin2, Dpp3, Immp2l, Hoxd3, GM19482, Slc25a39, Mtg1, G730046D07Rik, Itgav, Nsg2, Pfkfb2, Gsdme, Scp2, Sharpin, Vasn, Plxdc2, Tlx2, Nckap5l, Card19, Gm12481, B630006N21Rik, Patj, Ttc39b, Cdkn2b,
Bloc1s5, Galnt1, Cpe, Creb3l3, Secisbp2l, B4galt2, Ten1, Derl2, Tes, Rai1, Fank1, Mrps15, Pias1, Gtf2ird1, Zfp277, Inpp5a, Spidr, Ift122, Pitpnm2, Tdp1, Ublcp1, Bnip2, Zfp639, Rhoq, Ift46,
Bak1, Nupr1, Clip1, Krtap8-1, Prkacb, Nherf2, Tspan6, Kpnb1, Ctr9, Ctps1, Entpd2, Slc25a25, Csde1, Cyp7b1, Fasn, Auh, Crhr1, Becn1, Ddx5, Cyb5r4, Sf3b6, Bcr, Limch1, Pde4dip, Rims2,
Tm7sf3, Eef1akmt1, Slc4a7, Hacd3, Pdlim1, Mlf2, RAB1, Parp12, Sh3kbp1, Fermt2, Mrrf, Agk, H2bc24, Hcfc1, Klf12, Adcy3, Gtf2i, Slc44a2, Fbxw2, Ucp2, Col1a2, AI428898, Wwc2, Rsrc1, Entpd7

Set: cisplatin mus musculus gpl339 gse6206 chdir
Study: GSE6206
